# BRD-K42098891_-666_MCF7_6.0_h_10.0_um

Organism: Homo sapiens
Source: Harmonizome dataset LINCS L1000 CMAP Signatures of Differentially Expressed Genes for Small Molecules
Set type: small molecule perturbation
Association: gene-small molecule associations by differential expression of gene following small molecule perturbation
Measurement: gene expression by L1000 assay

Increased expression (20):
SLC16A1, MMP7, CLCA4, VCAM1, DSC3, FGFR3, KRT6B, ENPP2, MAPKAPK5, DDX3Y, HMGCS1, CNN3, BIRC2, KRT5, CD52, 1060P11.3, SERPINB5, CA12, H1-2, MDK

Decreased expression (11):
- AFF1 (ALF transcription elongation factor 1)
- CYBA (cytochrome b-245 alpha chain)
- DPYSL3 (dihydropyrimidinase like 3)
- ETS2 (ETS proto-oncogene 2, transcription factor)
- GABPB1 (GA binding protein transcription factor subunit beta 1)
- KRT18 (keratin 18)
- MAP7 (microtubule associated protein 7)
- PSMD2 (proteasome 26S subunit ubiquitin receptor, non-ATPase 2)
- THAP11 (THAP domain containing 11)
- TSC22D1 (TSC22 domain family member 1)
- TSPAN13 (tetraspanin 13)
